Organism: Homo sapiens
Source: Enrichr library RNAseq Automatic GEO Signatures Human
Set type: genes differentially expressed between conditions of a GEO RNA-seq study

Up-regulated or higher (250):
TRIM8, CH25H, ADAMTS13, JUN, GCC2, RUFY3, SIGLEC14, EVL, TLE5, FGD5, EXOC3L2, BCL2L1, RBPMS, ITM2B, LSS, MLLT3, KCNE3, GPSM3, ENPP2, KIAA0513, IL18, FYN, SOX4, YPEL3, LRMDA,
SGSH, SH3TC1, ARID5B, KIF3C, CCNI, ANKRD6, LATS2, PPP1R18, GPR132, CCNG1, EHD2, MYO18A, POLD4, ZNF75A, HCST, CALCRL, LPAR6, IFI16, PLVAP, GRIK5, TK2, ZNF581, CSNK1D, PCSK6, SH2D3C,
MAP3K3, ACSM3, IL4R, GRIPAP1, SAMD14, ZFP36L1, TAFA2, RAB27B, TGFBR2, SPTBN1, GDF15, HSD17B11, MTFR1L, FCER1G, ANKRD12, GLI2, ANK3, SHANK3, BNIP3L, SEMA6B, ZNF683, GLI4, LPXN, HLA-B, FOLR2,
NEDD9, TMT1A, LOXHD1, SMAGP, ALDH1A1, SMYD3, FLT4, VIM, PRAG1, PTEN, CD34, NPEPL1, PLEKHG1, MEST, LPP, RENBP, TMEM273, BTG2, LIMS1, HBP1, HK3, TIE1, DZIP3, JCAD, JAML,
SLC25A16, PRKAG1, EPS15, DBN1, ITGAM, PPP1R13B, ZXDC, IDS, ATOSA, CD53, NCOA4, WBP2, STX3, IL32, RGS12, PLEC, SBF2, CLEC4F, APC, XIRP2, ZMAT3, NATD1, KANK2, ERG, MYLK,
PHLDA3, GLIPR1, CEP68, HLA-C, DDAH2, ARHGAP18, SERPINB9, CD44, GJC2, SERTM2, HLA-E, FAS, EVI2A, DAPK1, ZG16B, TP53INP1, RAPGEF2, ATF3, ITGA9, FLOT1, HPGD, TNFRSF4, FCGR2B, MTRNR2L8, DNASE1,
ZNF44, CD70, CCSER2, TRAPPC6A, TBC1D15, HOXA9, MILR1, DARS1, BMF, TNFRSF10D, SNHG32, DENND2D, SLC9A1, IL16, EIF2A, SERPINH1, RIPOR1, ESAM, MMP25, CDKN1A, PREX1, GRINA, ADAMTS10, EFNA1, CYP1B1,
GASK1B, TIPARP, FCGRT, F2RL3, MTSS1, TIPE2, TMEM200A, LRRC75A, CAVIN1, MAP3K12, CSRNP2, STAB1, H1-0, TFPI, APPL2, PROCR, ARSD, ZNF337, BBC3, PNPLA7, CD68, CAMTA2, WASH6P, LRP5, BCL6B,
NOP53, ICAM1, TCN1, CYTL1, C1orf226, SLC2A3, PELI2, LIMD2, RAB37, ZNF320, ATP1B1, CYP1A1, PAQR7, GSN, ARHGAP30, PPP1CC, CCPG1, GUCY1A1, HLF, CNST, DOCK6, QPRT, FPR1, JUP, FOSL2,
STYXL2, ROBO4, MORC2, RAPGEF3, ZNF426, PDE4B, RRAGB, EXOC3L1, GFI1B, CAPG, KLHL24, MTHFR, CEACAM1, ZNF467, VWA5A, HSD17B14, HEATR6, NEK11, ZNF677, CALML4, PXN, PLCG1, SH3RF1, NLRP1, CLK3

Down-regulated or lower (250):
ABCA2 ACADVL ACSS1 ACTR1B ADA2 ADAM15 AK2 AKR1A1 AMD1 ANKHD1-EIF4EBP3 ANKRD27 APEH ASF1B ATP1A1 ATP2B1 ATP2B4 ATP8B4 ATR AURKB BCL2 BIN2 BLTP2 BRD7 BUB1B CAD
CALR CCDC14 CCDC88A CCL1 CCNL2 CDC6 CDCA7 CDK2 CDK4 CENPE CEP152 CERKL CFH CHAF1A CHID1 CHST2 CHTF18 CLK2 CNDP2 CNTRL COL4A5 COLGALT1 CPAP CPT1A CPXM1
CTPS1 DDX11 DNHD1 DNMT1 DOCK5 DPP7 DTL EEF2K EIF5A EMID1 ENO1 ERLIN1 EWSR1 EXOSC9 FABP5 FAH FANCA FANCD2 FANCG FANCI FASN FEN1 FKBP4 FUS G6PD
GART GGT5 GNL3 GOLGA8N GOLGA8R GOT1 GOT2 GSDMD H2AX H2AZ1 HDAC2 HMGB1 HNRNPA2B1 HNRNPAB HNRNPH1 HOPX HSH2D HSP90AA1 HSP90B1 HSPA5 HSPD1 HSPE1 HSPH1 HYOU1 IARS1
ICMT IFRD2 IGLL1 IL2RG IL33R IMPDH1 IQSEC3 ITGA2B ITGA4 ITGAL JPT1 JPT2 KATNB1 KCNK5 KDM1B KNTC1 LAS1L LDHA LIG1 LRRC59 MACROH2A1 MAMDC4 MAN2A2 MAT2A MCM2
MCM3 MCM4 MCM5 MCM6 MCM7 METTL3 MGST1 MICALL2 MLC1 MLEC MRC2 MROH6 MROH7 MRPS25 MTHFD1 MYBL2 MYC MYCN MYO19 NASP NCAPG2 NDC1 NELFCD NME1-NME2 NOL6
NOP56 NSUN2 NT5M NTNG2 NUCB2 NUCKS1 NUCLEOLIN NUP210 NUP93 ODC1 ODF2 OGT OPN3 OSM P2RX1 P3H1 P4HA1 P4HB PA2G4 PAICS PAQR6 PCNA PDIA3 PDIA6 PFAS
PFKL PIGS PILRB POLA1 POLD1 POLD2 POLR2E PPIA PRKDC PRSS57 PSMD2 PTMA RAD54L RANBP1 RCC1 RECQL4 RPN2 SCARB1 SEL1L3 SKIC2 SLC17A9 SLC25A1 SLC27A2 SLC29A1 SLC37A4
SLC38A2 SLC5A3 SLC5A6 SLC6A13 SLC6A6 SMC1A SMC4 SMCHD1 SPAG5 SPNS3 SRPK1 SRRM2 SRSF5 SRSF6 SSRP1 SSXP10 STT3B TAF15 TAGLN2 TALDO1 TBCD TENT5A TFRC TIMELESS TOPBP1
TPI1 TPP1 TPR TSPOAP1 TTC17 TTF2 TTLL12 TUBA1B TUBA4A TUBGCP4 TXNDC5 TYMS UHRF1 UNG UQCRC1 VARS1 VRK1 WDR46 WDR90 WSB1 YARS1 ZFP36L2 ZMYND19 ZNF117 ZNF692

Gene set: Clk3-Hmga2 Axis Impacts Identity GSE109093 1
Study: GSE109093
